Organism: Rattus norvegicus
Source: Enrichr library TG GATES 2020
Set type: genes differentially expressed in rat or human cells and tissues after a compound
Resource: https://toxico.nibiohn.go.jp/english/

Genes (73):
- Adh4 (alcohol dehydrogenase 4 (class II), pi polypeptide)
- Ammecr1l (AMMECR1 like)
- Aplp2 (amyloid beta precursor like protein 2)
- Bche (butyrylcholinesterase)
- Borcs8 (BLOC-1 related complex subunit 8)
- Cav2 (caveolin 2)
- Ccdc167 (coiled-coil domain containing 167)
- Cebpb (CCAAT/enhancer binding protein beta)
- CGCT
- Chd7 (chromodomain helicase DNA binding protein 7)
- Cish (cytokine inducible SH2-containing protein)
- Cldn3 (claudin 3)
- Clic2 (CLIC family member 2)
- Coq10b (coenzyme Q10B)
- Creld2 (CRELD disulfide isomerase 2)
- Crem (cAMP responsive element modulator)
- Edem1 (ER degradation enhancing alpha-mannosidase like protein 1)
- Elovl2 (ELOVL fatty acid elongase 2)
- Epha2 (Eph receptor A2)
- Etv3 (ETS variant transcription factor 3)
- F2r (coagulation factor II (thrombin) receptor)
- Fam149a (family with sequence similarity 149, member A)
- Filip1l (filamin A interacting protein 1-like)
- Fkbp5 (FKBP prolyl isomerase 5)
- Foxo1 (forkhead box O1)
- Gde1 (glycerophosphodiester phosphodiesterase 1)
- Golim4 (golgi integral membrane protein 4)
- Got1 (glutamic-oxaloacetic transaminase 1)
- Hsd11b1 (hydroxysteroid 11-beta dehydrogenase 1)
- Hsd17b7 (hydroxysteroid (17-beta) dehydrogenase 7)
- Hspa13 (heat shock protein family A (Hsp70) member 13)
- Hyou1 (hypoxia up-regulated 1)
- Ifrd1 (interferon-related developmental regulator 1)
- Ipo11 (importin 11)
- Itgae (integrin subunit alpha E)
- LOC100912041 (uncharacterized LOC100912041)
- LOC100912602
- Loxl2 (lysyl oxidase-like 2)
- Mettl15 (methyltransferase 15, mitochondrial 12S rRNA N4-cytidine)
- Nampt (nicotinamide phosphoribosyltransferase)
- Nek1 (NIMA-related kinase 1)
- Nfia (nuclear factor I/A)
- Nfkbia (NFKB inhibitor alpha)
- Nfkbiz (NFKB inhibitor zeta)
- Nupr1 (nuclear protein 1, transcriptional regulator)
- Olr59 (olfactory receptor 59)
- Pdk4 (pyruvate dehydrogenase kinase 4)
- Pip4p2 (phosphatidylinositol-4,5-bisphosphate 4-phosphatase 2)
- Ppp2r5e (protein phosphatase 2 regulatory subunit B', epsilon)
- Rchy1 (ring finger and CHY zinc finger domain containing 1)
- Rec114 (REC114 meiotic recombination protein)
- Rnpc3 (RNA-binding region (RNP1, RRM) containing 3)
- Slc22a8 (solute carrier family 22 member 8)
- Slc35b1 (solute carrier family 35, member B1)
- Ca1 (carbonic anhydrase 1)
- Slc6a6 (solute carrier family 6 member 6)
- Snx10 (sorting nexin 10)
- St6galnac3 (ST6 N-acetylgalactosaminide alpha-2,6-sialyltransferase 3)
- St6galnac4 (ST6 N-acetylgalactosaminide alpha-2,6-sialyltransferase 4)
- Sult2a6 (sulfotransferase family 2A, dehydroepiandrosterone (DHEA)-preferring, member 6)
- Tmed3 (transmembrane p24 trafficking protein 3)
- Tmem218 (transmembrane protein 218)
- Tppp (tubulin polymerization promoting protein)
- Tsku (tsukushi, small leucine rich proteoglycan)
- Ttpal (alpha tocopherol transfer protein like)
- Uba5 (ubiquitin-like modifier activating enzyme 5)
- Ube2h (ubiquitin-conjugating enzyme E2H)
- Ugt2b1 (UDP glucuronosyltransferase 2 family, polypeptide B1)
- Ugt2b34l1 (UDP glucuronosyltransferase 2 family, polypeptide B34 like 1)
- Vps13c (vacuolar protein sorting 13 homolog C)
- Wasl (WASP like actin nucleation promoting factor)
- Zfhx3 (zinc finger homeobox 3)
- Zfp189 (zinc finger protein 189)

Gene set: 14d TZM
